ARID3A OE MOUSE GSE56853 CREEDSID GENE 1339
Mus musculus, Enrichr library TF Perturbations Followed by Expression

Study: GSE56853
Set type: genes differentially expressed after knockdown, knockout, mutation or overexpression of the named gene
Resource: http://www.ncbi.nlm.nih.gov/geo/

Up-regulated or higher (350):
A4galt, Abhd5, Acsl5, Acta1, Acta2, Actc1, Adam8, Adamts1, Ajuba, Aldh1b1, Amot, Amotl2, Ankrd1, Anxa1, Anxa3, Anxa5, Ap1m2, Apobec2, Arap2, Arhgef16, Arl4c, Arpc5, Artn, Atp10a, B2m,
Bbx, Bcl2l11, Bmp8b, Bnipl, Cachd1, Calcr, Cald1, Capn2, Cbr3, Ccn1, Ccn2, Ccne2, Cd24a, Cd276, Cdc50b, Cdcp1, Cdh10, Cdh2, Cdkn2b, Chd7, Chst1, Chst15, Cited1, Cited2, Ckb,
Cldn3, Cldn6, Cldn7, Cnn1, Cnn2, Colec12, Crb3, Cryab, Crybg3, Csf1, Csrp1, Ctdspl, Cxcl10, Cxcl16, Cyp7b1, Ddr1, Dhrs4, Dido1, Dner, Dnmt3b, Dok2, Dppa3, Dsc2, Dsp, Dusp14,
Dusp9, Efemp1, Efnb2, Efs, Ehhadh, Eif4g3, Emb, Endod1, Enpp2, Enpp3, Epcam, Erap1, Errfi1, Esrp1, Ets1, F2r, F3, Fabp3, Fam107b, Fam169a, Fam43a, Farp1, Fgfbp1, Fgfr2, Fhl1,
Fhl2, Fign, Flnc, Fndc4, Folr1, Fzd2, Gadd45a, Gadd45b, Galnt3, Galnt7, Gata3, Gbp2, Gbp3, Gbp7, Ghr, Gja1, Glipr2, Gpc1, Gpc4, Gprc5c, Gpx8, Grhl1, Gsn, Gstm2, Gstt2,
Gyg1, H19, Has2, Hesx1, Hipk3, Hmga2, Hmgn5, Hmgxb4, Hs6st2, Hunk, Id1, Id2, Id4, Ifitm3, Ift70b, Igf2, Igfbp3, Igsf9, Ina, Irf1, Irgm1, Irs1, Irs2, Isg15, Itgb5,
Jun, Jund, Kazn, Kcnk1, Kif21a, Klf6, Klf7, Klhl13, Krt18, Krt19, Krt7, Krt8, Krtdap, Ktn1, Lad1, Lefty1, Lgals1, Lgals3, Lpar4, Lrp2, Lrrc1, Lrrc8c, Ltb, Lxn, Lysmd2,
Maged2, Mal, Mal2, Mapk12, Marveld2, Mbnl3, Mboat1, Mcoln3, Mfhas1, Mid1ip1, Moxd1, Mta3, Myl9, Mylpf, Nmi, Nap1l2, Nefm, NR1I4, Nrk, Nsmaf, Nudt11, Nudt19, Ocln, Id3, Ovol2,
Pard6b, Parp14, Parp9, Parva, Patj, Pawr, Pbx3, Pdgfc, Pdlim2, Pdlim7, Pdpn, Peg3, Perp, Phc2, Phlda1, Phldb2, Pim2, Pitx2, Pkdcc, Pkia, Pla1a, Pla2g5, Pla2g7, Plaur, Plbd1,
Plekhf2, Plekhg2, Plin2, Pls3, Plxdc2, Pmaip1, Pml, Pnp, Pof1b, Pou3f1, Ppp1r11, Prickle1, Prom1, Prss23, Prss8, Psmb8, Psme2, Psors1c2, Ptgr1, Ptgr3, Ptgs2, Ptpn13, Pmp22, Pycr2, Qser1,
Rab15, Rai1, Ralgds, Rbms1, Rcbtb2, Rdh10, Rgcc, Rgs17, Rhob, Rhou, Rhpn2, Rin1, Rnf103, Rnf128, Zfp36, Rnf157, S100a10, S100a13, S100a6, Sall2, Samd4, Sash1, Scamp1, Scarb2, Sel1l3,
Sema3e, Septin4, Serpinb9, Serpine1, Serpinh1, Sesn3, Sfmbt2, Sfn, Sp5, Sgce, Sh3bgr, Six1, Slc16a2, Slc23a1, Slc25a24, Slc33a1, Slc35d1, Slc35f5, Slc39a8, Slc40a1, Slc7a7, Smco4, Smpdl3b, Smyd2, Sos2,
Sox11, Spats2l, St8sia4, Stard10, Stbd1, Stx3, Stxbp6, T, Tacstd2, Tagln, Tapbp, Tax1bp3, Tceal8, Tdrd7, Tes, Tfap2c, Tgfb2, Thbs1, Tjp3, Tmem123, Tmem47, Tmem54, Tmem63a, Tmsb4x, Tnfrsf12a,
Lcp1, Tpm1, Tpm2, Tpm4, Trim47, Tspan2, Tspan5, Ttc8, Ttpa, Tubb6, Ube2e1, Unc5b, Usp18, Usp25, Vnn1, Vpreb1a, Wdr81, Wls, Wnt4, Wt1, Wwc2, Zdhhc9, Zfyve16, Zic2, Zmynd8

Down-regulated or lower (180):
A2m, Acaa2, Acp6, Adhfe1, Aire, Akap8l, Ampd3, Apod, Arrdc4, As3mt, Ascl2, Aurkc, Calb2, Calhm5, Catsperz, Cbln1, Cbx4, Ccng2, Cd302, Ceacam1, Chac1, Chga, Cirbp, Clcn2, Clk1,
Cox6b2, Cox7c, Crabp1, Crtac1, Cpn1, Cyp2s1, Dazl, Ddx3y, Dhcr7, Dkk3, Dll1, Efhd1, Egr1, Eno2, Ephx1, Fam13b, Fam193b, Fbp2, Fbxo2, Fgd6, Fhit, Fhod3, Fmr1nb, Fnbp4, Fos,
Fzd5, G0s2, Gabbr1, Gas5, Ggact, Gli2, Gpx2, H4c3, Hacl1, Hal, Hormad1, Hoxc4, Hsd17b8, Hus1, Ifitm2, Il5, Ildr1, Inhbb, Inpp5d, Irx2, Itpka, Kank3, Kdelr3, Klf4, Klk1,
Kmt2c, Lama1, Lat, Lipc, Lmcd1, Lpin1, Ly6g6d, M1ap, Macroh2a2, Magohb, Mapt, Mcam, Mep1b, Mertk, Mitf, Mmp11, Mov10l1, Myh3, Myl4, Myl7, Naa11, Ncoa1, Neurog3, Nfib, Npl,
Nupr1, Ovgp1, P4ha1, Parp6, Pde8a, Pde9a, Peak1, Pecam1, Pepf, Pgs1, Phka1, Phyh, Piwil2, Plaat3, Pnliprp2, Rbp4, Ppef2, Ppfia4, Ppp1r14d, Prkdc, Prps2, Psma8, Pttg1, Tns1, Pycr1,
Pygl, Pzp2, Rapgef3, Rbl2, Rbm39, Rerg, Rlbp1, Rnf17, Rpl39l, Rtn1, Cabp1, Sapcd1, Selenbp1, Sfrp1, Shisa2, Slc11a1, Slc1a1, Slc25a36, Slc25a37, Slc47a1, Slc9b2, Smarcd3, Smc1b, Snap91, Sncg,
Snhg1, Snhg11, Snord47, Spry4, Stag3, Stmn2, Stra8, Sun1, Tesc, Tex11, Tex14, Tgfb1, Tgfbi, Tgm2, Thy1, Tle5, Tmem245, Tnfsf13, Tnni3, Trip11, Txnip, Uchl1, Upp1, Usp11, Vat1,
Vegfc, Vil1, Vim, Xrn1, Zfp57
